BRD-K27398402
Homo sapiens, Harmonizome dataset LINCS L1000 CMAP Chemical Perturbation Consensus Signatures

Set type: small molecule perturbation
Association: gene-small molecule associations by differential expression of gene following small molecule perturbation
Measurement: gene expression by L1000 assay

Increased expression (257):
MAPK10 EPCIP SRRD ZCCHC2 MGAT4A DSCR4 INPP5K BLM KCNJ16 GABRB1 NOX4 NUDT7 SPRING1 G3BP2 ZBTB24 ATP1B2 SH3BGRL PARP8 SYNCRIP ADORA3 GRIA4 M6PR HCRTR2 KRTAP5-9 MYL1
PTEN TXN2 IKBKE TEX15 PRKCA CSTF2 FAM120C EFHD2 CCDC88A KIF4A SNTA1 ADAMTS12 LMOD1 RPL23AP7 TPCN1 PHKA1 PPM1E GFAP PMFBP1 ASTN1 BRINP1 SOCS6 MYL4 PDE8B LTF
ABCB7 CRKL FCGBP BMP2 ODAM CLCN4 TERF2 IL1RAP TXLNG CHST10 C1orf21 TADA3 PLEKHB2 DPF3 CAMP IPPK RNASE3 CAMK2B TNFSF13 MAPK1 NBEA SAFB2 SHQ1 SLC1A1 SELPLG
MTMR14 NOVA1 MIR9-1HG RPS28 MT3 CRYGA TREM2 CPE LUZP4 ADAM22 XYLT1 KRT32 AHDC1 FABP7 NR2F1 BCL7A KCNIP1 IPO13 CCL5 POLE SMAD5-AS1 FGF14 ERCC6L PRKRIP1 PIERCE1
FYB1 TAAR3P WDR37 CNGA3 SHROOM2 TTI2 NALF2 NRCAM PIN4 CTSW XKR8 MAGEB2 BCO1 SLC7A2 RNF40 GYPB WRAP53 KAT2B QSOX1 KIF20B KARS1 ADTRP SLC4A4 ANKRD49 CSNK1D
KPNA1 CPVL ACP6 SLC16A10 ACTG2 DRC4 MATCAP2 NR3C2 WAS SLCO1C1 GPRASP1 TG AZGP1P1 USP18 SATB1 DGKI RITA1 FZD7 AMD1 NPAP1 AGRP EFR3A CRCP CTSG HCRT
OR10J1 BLVRB RNASE2 OAZ3 ZC4H2 TCP10L CSF1R SP140L USP10 CD83 C1orf54 SPHK1 YTHDF1 NLGN1 MAN1C1 CCNT1 AGFG2 FAM184A IGSF1 ARMCX4 CERK TNFRSF11A TULP2 CHMP1A SPATA6
ZNF335 JUP HIP1R ATP4A VASH1 SLC9A1 LGALS9 SBNO1 MTMR12 DGKD UST UBAC1 PPP2R5E ALK MRNIP G6PC2 UNC119B SMURF2 CDC27 NEU3 RNGTT LINC02249 DNAH9 GAK C1QB
TRADD IFIT5 LYZ LINC00939 PRAMEF10 STAB2 SLC16A6 SLC12A3 BMX APLP2 HMGN5 FGD6 APBA2 LY6G5C PGK1 PPARGC1A CREBL2 CYSLTR2 HIVEP3 MTARC1 POU3F2 CROCCP3 CARD9 ZNF93 PRPS1
ALOX5AP SYNM ATG16L1 COX8A NKRF MLYCD PDE5A SCLY ACOX3 ECE2 GCNT2 ETF1 SOCS1 CASP9 NUP62CL LRRN3 HNRNPH2 GTF2E2 IGBP1 UBR7 KCTD3 TARP HHEX SOBP TRIM24
KCNV2 PUM2 CDKL5 TMEM51 COLGALT2 CNN1 IDH1

Decreased expression (193):
RBM6, MEST, SLAMF7, IRF4, MRPL16, CYTH3, SIGMAR1, CYP2D7, RFX3, PGGHG, PHF24, ATG3, PRPF31, DMC1, VGLL3, LAX1, PSMC3, SETDB1, SNAI2, CALCA, SEMA3B, CR1, PHACTR4, PDYN, MAP9,
NUCB2, CD200, TRO, APOBEC3F, ERBB3, SOX4, AOPEP, C14orf93, RCC1, DAPP1, GDF10, RBM5, EPS8L2, PCSK6, STMN3, MRPS31, PADI3, FCRL2, WWC2, CLASRP, RPL3, GABPB1, DSG3, IVNS1ABP, MXD1,
RAB2A, TSC22D1, FUT1, TSEN34, ALG5, SERPINA10, TCP11L1, F7, PKLR, SEMA3C, ITGB8, PRND, FNBP4, CLUL1, IQSEC3, GJB1, PRRG3, ACTB, MMP14, CTCF, FAM149B1, POFUT1, CETN3, STK17B, TMEM40,
LAPTM4B, GPSM2, CSNK1G1, EML2, RBBP8, TTPAL, HIGD1A, MYRF, IL2, AVEN, SERPINA6, SP140, LILRB3, SLC6A11, HMGCL, PRKRA, OTOF, ADCY3, CTSF, CCDC40, CBARP, SERPING1, GPR161, RAB27B, PTK7,
COG4, PCDHB12, MUC16, MMP19, STX11, PLCB1, WARS2, P3H3, NDST1, SCNN1A, VCPKMT, ARL4D, NARS2, LMNB1, WT1-AS, C11orf58, EGFL6, OGFOD3, ERF, TFG, PTGIR, TMEM33, KLF6, SPON1, GSDMD,
FETUB, ZNF350, RPL35, MECOM, CES1, BAAT, CCS, GTF2H4, SEM1, HEPH, KCNK15, SKAP1, PPT2, THAP9-AS1, GANAB, FXYD3, HSD17B1, SLC22A7, HOOK1, TGFBI, PSMA2, AMIGO2, THBS2, HCG9, PAOX,
PELI1, TEAD3, GPN2, HADHA, LILRB2, GP6, C10orf95, LILRA3, TSPAN31, SEC62, ZNF426, CSTPP1, ZNF768, KLK8, IHH, CBX2, KLC2, ELP3, STAMBPL1, ALPP, ADRA2C, PSMD5, PRDX4, GAB2, ABCA6,
ACAA2, TXNL4A, SNRPB2, RBM4, TTC17, WIPI1, FCHO1, LDLR, PIGZ, H2BC9, RUNX1T1, HEY2, FGL1, BRD7, PLXNB1, ARTN, FH, MAP4K5
